# AE-56-SL06_0.1uM

Organism: Homo sapiens
Source: Harmonizome dataset NIBR DRUG-seq U2OS MoA Box Gene Expression Profiles
Set type: drug perturbation
Association: gene-drug perturbation associations by differential expression of gene following drug perturbation
Measurement: gene expression by RNA-seq

Dose=0.1uM, 4,5-Dibromo-2-(m-tolyl)pyridazin-3(2H)-one, SOD1 gene inhibitor targeting SOD1 (Novartis, 24997402)

Increased expression (22):
HSPB1, TUBB4B, RPS18, BLVRB, OLFML3, EIF3G, SPCS1, PHPT1, RPS15, RPLP2, PRAF2, TBCB, FUOM, COX8A, SNRPD2, NDUFA3, APEH, GSTP1, MAP7D1, AURKAIP1, C19orf33, RPL37A

Link: https://pubchem.ncbi.nlm.nih.gov/compound/24997402
